CPC006 THP1 6H-teniposide-1.25
Homo sapiens, Enrichr library LINCS L1000 Chem Pert

Set type: genes differentially expressed after treatment with a drug or compound
Resource: https://clue.io/

Up-regulated or higher (133):
- AASS (aminoadipate-semialdehyde synthase)
- ABCC5 (ATP binding cassette subfamily C member 5)
- ACD (ACD shelterin complex subunit and telomerase recruitment factor)
- ADCY2 (adenylate cyclase 2)
- AFF1 (ALF transcription elongation factor 1)
- AGO2 (argonaute RISC catalytic component 2)
- AIRIM (AFG2 interacting ribosome maturation factor)
- ALDH7A1 (aldehyde dehydrogenase 7 family member A1)
- ALOX5AP (arachidonate 5-lipoxygenase activating protein)
- ANKRA2 (ankyrin repeat family A member 2)
- ANKRD12 (ankyrin repeat domain 12)
- ANXA11 (annexin A11)
- APOE (apolipoprotein E)
- ARFGAP1 (ARF GTPase activating protein 1)
- ATF1 (activating transcription factor 1)
- ATP2A3 (ATPase sarcoplasmic/endoplasmic reticulum Ca2+ transporting 3)
- ATXN2L (ataxin 2 like)
- C6orf62 (chromosome 6 open reading frame 62)
- CALHM2 (calcium homeostasis modulator family member 2)
- CALY (calcyon neuron specific vesicular protein)
- CAPG (capping actin protein, gelsolin like)
- CCDC86 (coiled-coil domain containing 86)
- CCKAR (cholecystokinin A receptor)
- CCND2 (cyclin D2)
- CD63 (CD63 molecule)
- CDC14B (cell division cycle 14B)
- CDH3 (cadherin 3)
- CLOCK (clock circadian regulator)
- COL4A3 (collagen type IV alpha 3 chain)
- COPS8 (COP9 signalosome subunit 8)
- CRK (CRK proto-oncogene, adaptor protein)
- CTNNAL1 (catenin alpha like 1)
- DBI (diazepam binding inhibitor, acyl-CoA binding protein)
- DCAF11 (DDB1 and CUL4 associated factor 11)
- DNMT1 (DNA methyltransferase 1)
- DTX2 (deltex E3 ubiquitin ligase 2)
- EMG1 (EMG1 N1-specific pseudouridine methyltransferase)
- ENDOU (endonuclease, poly(U) specific)
- ENPP1 (ectonucleotide pyrophosphatase/phosphodiesterase 1)
- FASTKD5 (FASTK mitochondrial RNA regulator 5)
- FBXO21 (F-box protein 21)
- FBXO7 (F-box protein 7)
- GCLC (glutamate-cysteine ligase catalytic subunit)
- H2BC8 (H2B clustered histone 8)
- HACL2 (2-hydroxyacyl-CoA lyase 2)
- HMGA2 (high mobility group AT-hook 2)
- HMOX1 (heme oxygenase 1)
- HNRNPH3 (heterogeneous nuclear ribonucleoprotein H3)
- HOMER2 (homer scaffold protein 2)
- HTR5A (5-hydroxytryptamine receptor 5A)
- HUNK (hormonally up-regulated Neu-associated kinase)
- HUS1 (HUS1 checkpoint clamp component)
- IFNW1 (interferon omega 1)
- IFT122 (intraflagellar transport 122)
- IL6ST (interleukin 6 cytokine family signal transducer)
- IMPDH1 (inosine monophosphate dehydrogenase 1)
- INTS1 (integrator complex subunit 1)
- IQCH (IQ motif containing H)
- ITCH (itchy E3 ubiquitin protein ligase)
- ITM2B (integral membrane protein 2B)
- JMJD7 (jumonji domain containing 7)
- KCND3 (potassium voltage-gated channel subfamily D member 3)
- KCNK5 (potassium two pore domain channel subfamily K member 5)
- KERA (keratocan)
- KIAA0753 (KIAA0753)
- KIF18B (kinesin family member 18B)
- KIRREL1 (kirre like nephrin family adhesion molecule 1)
- KLHL26 (kelch like family member 26)
- KRT5 (keratin 5)
- L1CAM (L1 cell adhesion molecule)
- LAMB4 (laminin subunit beta 4)
- LRTM1 (leucine rich repeat transmembrane protein 1)
- LSM14A (LSM14A mRNA processing body assembly factor)
- MAP2K2 (mitogen-activated protein kinase kinase 2)
- MAP3K7 (mitogen-activated protein kinase kinase kinase 7)
- MAP7 (microtubule associated protein 7)
- MAPK1IP1L (mitogen-activated protein kinase 1 interacting protein 1 like)
- MAPRE3 (microtubule associated protein RP/EB family member 3)
- MEIS3P1 (Meis homeobox 3 pseudogene 1)
- MPZL1 (myelin protein zero like 1)
- MT1G (metallothionein 1G)
- MTMR7 (myotubularin related protein 7)
- NBR1 (NBR1 autophagy cargo receptor)
- NCR3 (natural cytotoxicity triggering receptor 3)
- NOSIP (nitric oxide synthase interacting protein)
- NPHP4 (nephrocystin 4)
- NR3C1 (nuclear receptor subfamily 3 group C member 1)
- NRP1 (neuropilin 1)
- NUDT9 (nudix hydrolase 9)
- OGT (O-linked N-acetylglucosamine (GlcNAc) transferase)
- OR2J3 (olfactory receptor family 2 subfamily J member 3)
- OR7A5 (olfactory receptor family 7 subfamily A member 5)
- P2RY2 (purinergic receptor P2Y2)
- PATJ (PATJ crumbs cell polarity complex component)
- PCLAF (PCNA clamp associated factor)
- PCMT1 (protein-L-isoaspartate (D-aspartate) O-methyltransferase)
- PGAM1 (phosphoglycerate mutase 1)
- PGGT1B (protein geranylgeranyltransferase type I subunit beta)
- PHKA1 (phosphorylase kinase regulatory subunit alpha 1)
- PI3 (peptidase inhibitor 3)
- PLPBP (pyridoxal phosphate binding protein)
- POU3F2 (POU class 3 homeobox 2)
- PPFIBP2 (PPFIB scaffold protein 2)
- PPIA (peptidylprolyl isomerase A)
- PPID (peptidylprolyl isomerase D)
- PPIE (peptidylprolyl isomerase E)
- PRPF18 (pre-mRNA processing factor 18)
- PRR14L (proline rich 14 like)
- PSMD10 (proteasome 26S subunit, non-ATPase 10)
- PTPN13 (protein tyrosine phosphatase non-receptor type 13)
- PTPN21 (protein tyrosine phosphatase non-receptor type 21)
- PTPRC (protein tyrosine phosphatase receptor type C)
- RELB (RELB proto-oncogene, NF-kB subunit)
- RPS6KB1 (ribosomal protein S6 kinase B1)
- SFRP1 (secreted frizzled related protein 1)
- STAMBP (STAM binding protein)
- STK38 (serine/threonine kinase 38)
- TAF4 (TATA-box binding protein associated factor 4)
- TALDO1 (transaldolase 1)
- TANC2 (tetratricopeptide repeat, ankyrin repeat and coiled-coil containing 2)
- TBC1D1 (TBC1 domain family member 1)
- TCF3 (transcription factor 3)
- TCTN1 (tectonic family member 1)
- TLL2 (tolloid like 2)
- TSKU (tsukushi, small leucine rich proteoglycan)
- TXNRD1 (thioredoxin reductase 1)
- USP15 (ubiquitin specific peptidase 15)
- WFDC8 (WAP four-disulfide core domain 8)
- WWC2 (WW and C2 domain containing 2)
- XK (X-linked Kx blood group antigen, Kell and VPS13A binding protein)
- ZFAND5 (zinc finger AN1-type containing 5)
- ZKSCAN4 (zinc finger with KRAB and SCAN domains 4)
- ZNF148 (zinc finger protein 148)

Down-regulated or lower (81):
BBS4, RBFOX1, TSR3, CSNK1A1, KDSR, CD68, FPR3, CHIC2, ARFRP1, CHRD, CAMSAP1, DKFZP547G183, BCAN, IFNA2, COMT, ADGRB3, APOC4, BRCA2, GLP1R, CNNM3, ATF7IP, ZNF586, ARHGAP15, CEP135, ZNHIT6,
SMNDC1, GPR65, HCG4B, LHX1, HSPA1A, B4GALT7, PDS5B, FXR1, GABRA2, OXCT1, ZNHIT3, RAB27A, CLTB, TESK1, CEACAM5, FMO2, DBI, CAPRIN1, DIAPH1, CYP1A1, SMARCC1, DAXX, TENT4A, CDC42EP1, ABHD5,
QTGAL, BAZ1B, CAPNS1, ZNF79, ZNF783, RBMS1, LOC100499177, OTOF, CREBBP, GALR3, CEACAM1, ADRA1A, CXCR6, ATXN7L1, CASP6, GM2A, CORO1A, DNAJC4, HLA-B, ZNHIT2, ACTL8, GATA3, PRSS12, DDR1, AJAP1,
CAPN1, GAPDH, CEP83, CYLD, ADCK2, EEF1A1
